Organism: Mus musculus
Source: Enrichr library TF Perturbations Followed by Expression
Set type: genes differentially expressed after knockdown, knockout, mutation or overexpression of the named gene
Resource: http://www.ncbi.nlm.nih.gov/geo/

Up-regulated or higher (203):
Ccnd1 Hnrnpul1 Deptor Fblim1 Igfbp5 Ppia Mgp Cfdp1 Ppic Col5a1 Naa20 Plac1 H1f2 Snx17 Acot1 Naxd Rpsa Elovl6 Saa2 Gadd45g Rpl6 Psmb4 Rpl36a Wfdc2 Peg3
Rps27l Rps25 Egln3 Slc38a1 Eef1a1 Col3a1 Anapc5 Nfix Elovl5 Tspan13 Cstf2t Btg2 Il33 Saa1 Cald1 Pcolce Col2a1 Acta2 Nudt21 Myadm Cnn3 Il5 Vcp Rplp0 Nucleolin
Tomm20 Sfmbt2 Nap1l1 Ddb1 Hint1 Fgfr2 Ndufa13 Tram1 SAA3P Picalm Dtd1 Nr4a1 Ogn Nme2 Dusp1 Rpl27a Lox Tpt1 Idh1 Mdk H19 Rpl7a Gcsh Clk1 Atp1a2
Rpl13a Ncald Rpl18 Ero1a Fxyd3 Ate1 Mtif2 Capns1 Rexo2 Rpl22l1 Rpl39 Ccn1 Phlda1 Rps29 Csn2 Rpl13 Gnpat Igfbp2 Ctbp2 Emid1 Atxn10 Rps2 Psma6 Rps27a Ier3
Sparc Comp Mcm5 Rpl11 MT2A Cox4i1 Serpinh1 Tmed3 Rps14 Tmsb4x Paics Elovl4 Hsp90ab1 Ccn2 Myl9 Rplp1 Slc29a1 Fa2h Ahsa1 Mcm7 Rpl26 Rps7 Copa Tfpi2 Col6a2
Cdc20 Tbrg1 Fnta Rpl10a Meg3 Rpl36 Dap3 Rps23 Pf4 Fos Vdac3 Itm2a Oaz1 Tuba1a Morf4l1 Arg1 Kars1 Pla2g4a Atp5mc3 Cdt1 Tpm1 Rpl38 Actb Uba52 Rpl3
Apoe Anp32b Csrp1 Maged1 Selenop Slc12a2 Rps28 Eif3g Lap3 Got2 Pnpla8 Csrp2 Rgs2 Thbs1 Srebf1 NR1I4 Eif5a Tagln Txnip Smim14 Tpm2 Romo1 Ndufb7 Sub1 Ucp2
Tmem223 Slc25a4 Actg2 Gdpd3 Rps6ka1 Rpl19 Col9a1 Actg1 Rpl23a Kcnn4 Acta1 Serpine1 Snrpe Echdc1 Dcn Rin2 Nutf2 Lsm4 Dynll2 Rbbp9 Tmem184c Tceal8 Slpi Plagl1 Hspb1
Mcm4 Glipr1 Nsmce4a

Down-regulated or lower (321):
Abcg2, Abhd5, Acadm, Acly, Aco2, Acp5, Acsl1, Actr2, Adam9, Agrn, Akt1, Aldoa, Anxa2, Anxa4, Arl5a, Arl6ip5, Arpc2, Asns, Ass1, Atp11a, Atp1b3, Atp5f1a, Atp5f1c, Atp6ap2, Atp6v1a,
Atp6v1c2, Atp6v1f, Atp6v1g1, Aup1, Bag1, Basp1, Bhlhe40, Bid, Bnip3, Bsg, Btg1, C12ORF57, C3, C4b, Capg, Capza1, Cav1, Cav2, Cd14, Cd24a, Cd68, Cd81, Cd9, Cdc123, Ceacam1,
Cebpb, Cfd, Clca2, Cldn7, Clint1, Clptm1l, Clu, Col18a1, Cox7a2, Cox7a2l, Coxfa4, Cp, Cpe, Creg1, Crip1, Csde1, CSN1S2BP, Csn3, Cst3, Cst6, Cstb, Ctnnb1, Ctps1, Ctsa, Ctsb,
Ctsc, Ctsd, Ctsl, Ctss, Ctsz, Cul1, Cyba, Cyc1, Cytip, Dazap2, Dbi, Dcxr, Ddx17, Dhx15, Dstn, Dusp6, Dynll1, Ebp, Ecm1, Eef1e1, Eef1g, Egr1, Eif3k, Eif4b, Elf5,
Emc3, Emg1, Emp1, Epcam, Eras, Erh, Etfrf1, Fabp3, Fam162a, Fam3c, Fasn, Fkbp1a, Fth1, G0s2, Gapdh, Gldc, Glul, Glycam1, Cycs, Gpnmb, GPR89B, Gps1, Gpx1, Gpx4, Gsta4,
Gstp1, Gtf3a, H2ax, H3f3a, H3f3b, Hacd3, Hebp1, Hexb, Hibadh, Hk2, Hnrnpf, Hnrnpl, Hnrnpu, Hp, Hsd17b12, Hsp90b1, Hspa1b, Hspa5, Dap, Idh3b, Ifitm3, Igfbp4, Il36g, Irx3, Isg20,
Jagn1, Jund, Kctd12, Kdm3a, Klk1, Klk6, Klk7, Kpna2, Kras, Krt19, Krt6a, Krt6b, Krt7, Krt8, Lalba, Lcn2, Ldha, Ldhb, Lgals3, Lilrb4a, Lpl, Lrg1, Ltf, M6pr, Mad2l1,
Mapre1, Mbnl1, Mcts1, Mdh1, Mfge8, Mgst1, Mif, Mki67, Mmp12, Mmp13, Mpc1, Mrpl12, Pip, Mtap, Mtm1, Mtpn, Muc15, Mucl1, Naca, Ndufa2, Ndufa5, Ndufa6, Ndufa8, Ndufa9, Ndufs2,
Neat1, Nfe2l2, Nfs1, Nhsl1, Myc, Nop10, Nop56, Nupr1, OPRPN, Orm1, Oxct1, Pbk, Pcbp1, Pdia3, Perp, Pfdn2, Pfkl, Pgam1, Pgd, Ggt1, Pgk1, Pigq, Pigr, Pkm, Pla2g7,
Plekhb1, Pmepa1, Polr2k, Ppp4r2, Psat1, Psma2, Psmb7, Psme2, Ptcd3, Pygb, Pygl, Rab18, Rab1a, Rab7, Rack1, Rbck1, Rbm3, Rbm39, Rbp1, Rnf145, Rnf149, Rpa3, Rpl31, Rpn1, Rps15,
Rps15a, Rps3, Rps5, S100a10, S100a11, S100a6, S100a8, S100a9, Cd36, Sdc1, Sdcbp, Serbp1, Serinc3, Serping1, Set, Sfrp2, Sftpd, Spp1, Shisa5, Siva1, Skap2, Slc28a3, Slc50a1, Smc2, Snord47,
Snrnp27, Snrpb, Snrpd2, Snrpg, Snu13, Snx5, Sod2, Xdh, Sparcl1, Srgn, Srp14, Suclg2, Sulf2, Sumo2, Taldo1, Tank, Tcf19, Tcp1, Tfrc, Tgm2, Timcc, Tkt, Tmem165, Tmem176a, Tmem176b,
Tmsb10, Tpi1, Trib3, Tspo, Ttpa, U2af1, Ube2e1, Ube2f, Ubxn2a, Uqcrfs1, Uqcrh, Vamp8, Vdac2, Vim, Vps4b, Wfdc12, Xist, Xpot, Ybx3, Zc3h15, Zranb2

Set: E2F1 KD MOUSE GSE24594 CREEDSID GENE 473
Study: GSE24594
